corynanthine-4227
Homo sapiens, Harmonizome dataset CMAP Signatures of Differentially Expressed Genes for Small Molecules

Set type: small molecule perturbation
Association: gene-small molecule associations by differential expression of gene following small molecule perturbation
Measurement: gene expression by microarray

Increased expression (99):
AKAP11, ARHGAP10, ASIC3, ATXN7L1, BAIAP2, BCL2L10, BMP10, C22orf31, CEBPA, CHI3L2, CNGA1, CPLANE2, CRYGC, CSF2, CYP2C9, CYRIB, DKFZP434C153, DNASE1L3, DOCK6, DSG3, EDA, EHMT1, ERP44, ESRRG, ETV6,
FAS, FBXW4P1, FCGBP, FHIT, FLJ20712, FOXN3, FRMD4A, GADD45GIP1, GJA9, GLRA2, GPALPP1, GYPC, HAP1, HAS1, HFE, HOXA1, HOXB7, HPN, IFT27, IGHG1, ITGB1BP2, KIR3DX1, LOX, LPIN2, LPL,
LRCH1, LRRTM4, MAPK8IP1, MAS1, MBD2, MINDY1, MTRF1L, MYBPC3, N4BP1, NAV3, NF1, NLGN4X, NOX3, NPHP1, NTRK2, OLIG2, OXCT2, PCDH17, PDLIM4, PKNOX1, PML, PNMA8A, PPP4R4, PRAMEF12, PTPN21,
PTPRB, PTPRN2, PYGO1, PYHIN1, RBFOX1, RECQL5, RGS5, RPL10L, SAYSD1, SIT1, SMO, SNCA, SNX29, SV2B, TMEM63A, TNIK, TUBB1, WAPL, ZC2HC1C, ZNF141, ZNF234, ZNF345, ZNF613, ZNF688

Decreased expression (98):
- PER3 (period circadian regulator 3)
- JHY (junctional cadherin complex regulator)
- RAPSN (receptor associated protein of the synapse)
- LLPH (LLP homolog, long-term synaptic facilitation factor)
- RNF126P1 (ring finger protein 126 pseudogene 1)
- SBNO2 (strawberry notch homolog 2)
- HAMP (hepcidin antimicrobial peptide)
- GABRR2 (gamma-aminobutyric acid type A receptor subunit rho2)
- TRPM4 (transient receptor potential cation channel subfamily M member 4)
- CA5BP1 (carbonic anhydrase 5B pseudogene 1)
- PACS1 (phosphofurin acidic cluster sorting protein 1)
- ENTPD5 (ectonucleoside triphosphate diphosphohydrolase 5)
- CNTLN (centlein)
- IL2 (interleukin 2)
- TIGD6 (tigger transposable element derived 6)
- NOTCH4 (notch receptor 4)
- CTDNEP1 (CTD nuclear envelope phosphatase 1)
- GABRA2 (gamma-aminobutyric acid type A receptor subunit alpha2)
- CXCR2 (C-X-C motif chemokine receptor 2)
- TBC1D22B (TBC1 domain family member 22B)
- FLJ21369
- CNGB3 (cyclic nucleotide gated channel subunit beta 3)
- CAPN15 (calpain 15)
- CDADC1 (cytidine and dCMP deaminase domain containing 1)
- GRINA (glutamate ionotropic receptor NMDA type subunit associated protein 1)
- PITPNM1 (phosphatidylinositol transfer protein membrane associated 1)
- ARHGEF16 (Rho guanine nucleotide exchange factor 16)
- CFAP45 (cilia and flagella associated protein 45)
- ACBD4 (acyl-CoA binding domain containing 4)
- PRM2 (protamine 2)
- RIBC2 (RIB43A domain with coiled-coils 2)
- SLCO1B1 (solute carrier organic anion transporter family member 1B1)
- TBC1D17 (TBC1 domain family member 17)
- TGFBI (transforming growth factor beta induced)
- CLCA1 (chloride channel accessory 1)
- XAB2 (XPA binding protein 2)
- MYL9 (myosin light chain 9)
- NPFFR1 (neuropeptide FF receptor 1)
- TUT1 (terminal uridylyl transferase 1, U6 snRNA-specific)
- KANSL3 (KAT8 regulatory NSL complex subunit 3)
- MBL1P (mannose binding lectin 1, pseudogene)
- ZFHX3 (zinc finger homeobox 3)
- MED15 (mediator complex subunit 15)
- IFNA17 (interferon alpha 17)
- DEAF1 (DEAF1 transcription factor)
- ADAM2 (ADAM metallopeptidase domain 2)
- SUGCT (succinyl-CoA:glutarate-CoA transferase)
- PODNL1 (podocan like 1)
- TFAP4 (transcription factor AP-4)
- CXCL3 (C-X-C motif chemokine ligand 3)
- SP1 (Sp1 transcription factor)
- SSBP3 (single stranded DNA binding protein 3)
- ROBO3 (roundabout guidance receptor 3)
- PRB3 (proline rich protein BstNI subfamily 3)
- TBKBP1 (TBK1 binding protein 1)
- SEMA4D (semaphorin 4D)
- CCL2 (C-C motif chemokine ligand 2)
- LY6D (lymphocyte antigen 6 family member D)
- CDHR2 (cadherin related family member 2)
- SMR3A (submaxillary gland androgen regulated protein 3A)
- CYP39A1 (cytochrome P450 family 39 subfamily A member 1)
- IL36RN (interleukin 36 receptor antagonist)
- SGK2 (serum/glucocorticoid regulated kinase 2)
- CTSF (cathepsin F)
- MTSS2 (MTSS I-BAR domain containing 2)
- CHM (CHM Rab escort protein)
- PDE6C (phosphodiesterase 6C)
- RAPGEFL1 (Rap guanine nucleotide exchange factor like 1)
- MED9 (mediator complex subunit 9)
- CDON (cell adhesion associated, oncogene regulated)
- GTF2I (general transcription factor IIi)
- DSPP (dentin sialophosphoprotein)
- SPTLC3 (serine palmitoyltransferase long chain base subunit 3)
- JUNB (JunB proto-oncogene, AP-1 transcription factor subunit)
- RAB3A (RAB3A, member RAS oncogene family)
- GRTP1 (growth hormone regulated TBC protein 1)
- LIME1 (Lck interacting transmembrane adaptor 1)
- RPH3AL (rabphilin 3A like (without C2 domains))
- PDE12 (phosphodiesterase 12)
- PRICKLE3 (prickle planar cell polarity protein 3)
- CISH (cytokine inducible SH2 containing protein)
- NUP62CL (nucleoporin 62 C-terminal like)
- LTC4S (leukotriene C4 synthase)
- MFGE8 (milk fat globule EGF and factor V/VIII domain containing)
- ERN2 (endoplasmic reticulum to nucleus signaling 2)
- ALPK1 (alpha kinase 1)
- CMKLR2 (chemerin chemokine-like receptor 2)
- CA9 (carbonic anhydrase 9)
- CCDC198 (coiled-coil domain containing 198)
- RAB3IL1 (RAB3A interacting protein like 1)
- KLF13 (KLF transcription factor 13)
- LRRK1 (leucine rich repeat kinase 1)
- MYO15A (myosin XVA)
- TSC22D4 (TSC22 domain family member 4)
- GRM4 (glutamate metabotropic receptor 4)
- ANP32A-IT1 (ANP32A intronic transcript 1)
- H2AC13 (H2A clustered histone 13)
- TLN1 (talin 1)
